CRCGN015_MCF10A.WT.HP_24H:M21
Homo sapiens, Harmonizome dataset Carcinogenome Chemical Perturbation Carcinogenicity Signatures

mestranol 10.87 um perturbation at 24 h in MCF10A.WT.HP (Carcinogenome)

Set type: small molecule perturbation
Association: gene-small molecule perturbation associations by differential expression of gene following small molecule perturbation
Measurement: gene expression by L1000 assay

Increased expression (15):
- PPARG (peroxisome proliferator activated receptor gamma)
- GRB10 (growth factor receptor bound protein 10)
- LSR (lipolysis stimulated lipoprotein receptor)
- IGHMBP2 (immunoglobulin mu DNA binding protein 2)
- TCFL5 (transcription factor like 5)
- DUSP11 (dual specificity phosphatase 11)
- PDIA5 (protein disulfide isomerase family A member 5)
- CASP2 (caspase 2)
- NUCB2 (nucleobindin 2)
- DYRK3 (dual specificity tyrosine phosphorylation regulated kinase 3)
- EVL (Enah/Vasp-like)
- SSBP2 (single stranded DNA binding protein 2)
- SLC25A13 (solute carrier family 25 member 13)
- SSR3 (signal sequence receptor subunit 3)
- TWF2 (twinfilin actin binding protein 2)

Decreased expression (11):
CDC25B PIK3C2B CPSF4 TLE1 GDF15 ELAC2 CIAPIN1 MAVS ADH5 MACF1 ATP11B
